Organism: Homo sapiens
Source: Enrichr library LINCS L1000 Chem Pert
Set type: genes differentially expressed after treatment with a drug or compound
Resource: https://clue.io/

Up-regulated or higher (26):
- ADH5 (alcohol dehydrogenase 5 (class III), chi polypeptide)
- APEH (acylaminoacyl-peptide hydrolase)
- ARHGEF7 (Rho guanine nucleotide exchange factor 7)
- ASRGL1 (asparaginase and isoaspartyl peptidase 1)
- ATP6V0C (ATPase H+ transporting V0 subunit c)
- BAZ2A (bromodomain adjacent to zinc finger domain 2A)
- BCR (BCR activator of RhoGEF and GTPase)
- CDHR1 (cadherin related family member 1)
- EDA2R (ectodysplasin A2 receptor)
- EI24 (EI24 autophagy associated transmembrane protein)
- FAM234B (family with sequence similarity 234 member B)
- GRID2 (glutamate ionotropic receptor delta type subunit 2)
- LOX (lysyl oxidase)
- MBNL1 (muscleblind like splicing regulator 1)
- MIS18A (MIS18 kinetochore protein A)
- NFIB (nuclear factor I B)
- PKLR (pyruvate kinase L/R)
- PPID (peptidylprolyl isomerase D)
- RASA1 (RAS p21 protein activator 1)
- RGS5 (regulator of G protein signaling 5)
- SMC1A (structural maintenance of chromosomes 1A)
- SNCA (synuclein alpha)
- SOX11 (SRY-box transcription factor 11)
- VIPAS39 (VPS33B interacting protein, apical-basolateral polarity regulator, spe-39 homolog)
- WNT7A (Wnt family member 7A)
- WSB2 (WD repeat and SOCS box containing 2)

Down-regulated or lower (11):
- AIF1 (allograft inflammatory factor 1)
- ALDH9A1 (aldehyde dehydrogenase 9 family member A1)
- ALDOA (aldolase, fructose-bisphosphate A)
- ATP2B2 (ATPase plasma membrane Ca2+ transporting 2)
- ATP6V1C1 (ATPase H+ transporting V1 subunit C1)
- AXIN1 (axin 1)
- CALU (calumenin)
- CLEC1B (C-type lectin domain family 1 member B)
- NOX4 (NADPH oxidase 4)
- SLCO5A1 (solute carrier organic anion transporter family member 5A1)
- USP1 (ubiquitin specific peptidase 1)

Set: CPC019 PC3 24H-BRD-K88008216-10.0
